Organism: Homo sapiens
Source: Enrichr library LINCS L1000 Chem Pert Consensus Sigs
Set type: genes differentially expressed after treatment with a drug or compound
Resource: https://maayanlab.cloud/sigcom-lincs/#/Download

Up-regulated or higher (245):
ACP5, ACSL5, ACTN1, ADAM10, ADAMDEC1, ADD3, ADGRA3, ADGRL4, ADIRF, AHNAK2, AK4, AKR1C3, ALDH1A1, ALDH1A2, ANPEP, AOC1, AP1S2, APOL1, ARHGAP22, ARHGEF6, ARMCX2, ASCL1, ASH2L, ASRGL1, AURKA,
BHMT2, CA12, CA2, CAPZA2, CASP3, CBR3, CCNA2, CCNE2, CCNF, CD200, CD74, CDC20, CDCA3, CDCA4, CEACAM7, CEP55, CHI3L1, CHMP4A, CHST2, CLCA4, CLDN10, CLIC2, CNN3, COG2, COPS7A,
CP, CPA3, CREB3L1, CRK, CRYM, CTSZ, CXCL1, CXCL3, CXCL6, DAB2, DAPK1, DCUN1D4, DDHD2, DDX39A, DIXDC1, DLD, DLGAP5, DPYD, DRAM1, EDEM3, EFEMP1, EIF1AX, EIF2S3, EMX2, ENPP2,
ERLIN2, ESM1, ETS1, FAP, FBN1, FCGRT, FGFR3, FLNC, FPR3, FXYD3, FXYD5, GALNT6, GASK1B, GNPTAB, GSTM3, GUCY1B1, HAT1, HMGB1, HNMT, HP, HPGD, HSPB8, ICAM1, IFITM1, IFITM2,
IFITM3, IMPA2, INAVA, INTS8, ITGA6, IVNS1ABP, KCNMB1, KIF20A, KRAS, LCN2, LMAN1, LMNB1, LOX, LRRC40, LSM1, LSM12, LTF, MCM5, MDFIC, MDK, MECOM, MET, MICB, MMP10, MMP12,
MMP3, MMP7, MMP9, MRPS16, MRPS28, MSX1, MTERF3, MUC4, NAA15, NAV3, NBL1, NBN, NID1, NKG7, NPM3, NRP1, NT5E, PAK1IP1, PCYOX1, PDP1, PDZK1IP1, PENK, PID1, PIGR, PLA2G7,
PLAAT4, PLAC8, PLAT, PLBD1, PLIN2, PLK1, PLOD2, PLPP3, PLTP, PNMA2, PODXL, POLE2, POLR2I, PPP2R3C, PPP4R3A, PRDX2, PROM1, PTGER2, PTGES, PTGIS, PTX3, PUDP, RAB23, RARRES1, RASGRP1,
RBBP5, RBP4, RBPMS, RGCC, RHOBTB1, RPIA, S100P, SCGB2A1, SDC2, SEC62, SLAMF7, SLC14A1, SLC26A2, SLC2A10, SLC2A5, SLC35D1, SLC35E3, SLC37A4, SLC3A1, SLC44A4, SLC47A1, SLC4A4, SMC1A, SMURF2, SNAPC1,
SNCAIP, SOD2, SPINK1, SPOCK1, SPON1, SRC, SRGN, SST, SULF1, SYNE1, SYNJ2, TAF15, TARP, TBL1X, TCN1, TEX30, TGFBR2, THBS1, TIAM1, TMEM158, TMEM165, TMEM47, TNFAIP2, TNFSF10, TPSAB1,
TRAPPC3, TRIB2, TRIM22, TSPAN12, TSPAN5, TTC39A, U2AF1, UBA6, UBE3B, UGCG, UGT2A3, USP7, VCAM1, WASL, WDHD1, WNT5A, ZDHHC6, ZEB1, ZHX2, ZNF22

Down-regulated or lower (246):
AADAC, ABAT, ABCA3, ABCA7, ABHD4, ADAMTS1, ADGRF5, AIDA, AIM2, ALDH5A1, ALOX15B, ANOS1, APLNR, APOLD1, AQP3, ARHGAP29, ASNS, ASPN, ATF3, ATP1A1, ATP6V1D, AZGP1, BAG3, BATF, BPIFA1,
BTG2, C5AR1, CACNA1D, CADM1, CAMTA1, CAPN2, CARTPT, CBX4, CCL21, CD55, CDH1, CDKN1A, CEP57, CETN2, CFD, CHGB, CIAPIN1, CKS1B, CKS2, COBL, COL11A1, COL4A5, COL5A2, COL9A3, COMT,
CPS1, CSGALNACT1, CST1, CST3, CST6, CSTA, CTNND1, CTSC, CXCL8, CYB5A, CYCS, DDIT3, DDIT4, DDX3Y, DEGS1, DNAJC12, DNAJC6, DPEP3, DSP, DUSP6, EEF1A2, EGFL6, EGR1, EIF1AY, ELOVL5,
ENOPH1, EPB41L4B, FAM13A, FBXO21, FGF13, FGF14, FOSB, FST, GAS1, GCH1, GDE1, GDF15, GGCT, GLA, GLRX, GNAS, GOLGB1, GOLM1, HERPUD1, HHEX, HLA-DQA1, HMG20B, HMGCS1, HMGN3, HMOX1,
HOPX, HSPA6, IGF2BP3, IL13RA1, IL6, INHBB, IRS2, ISG20, ITM2A, JPT1, KCNS3, KDM5D, KLHL21, KLK5, KRT18, KRT7, KRT8, KRT81, KYNU, LAMP5, LDOC1, LEF1, LIMCH1, LMO3, LPL,
LRP8, MAFB, MAGEA1, MAGEA12, MAGEA3, MAGEA6, MAMLD1, MAOA, MBOAT7, MCCC2, ME2, MEIS1, MFSD12, MKNK2, MLF1, MT1E, MT1F, MT1G, MT1H, MT1HL1, MT1X, MT2A, MTA1, MXI1, NCALD,
NEBL, NELL2, NETO2, NGRN, NKX2-1, NOTCH2NLA, NPIPB3, NQO2, NR0B1, NR4A2, NTRK2, NVL, OPN3, P4HTM, PARP8, PDE10A, PELI2, PER1, PERP, PHF20, PHIP, PHLDA1, PHLDA2, PIP, PLEKHB1,
PLS3, PON2, PON3, PPL, PRKCZ, PRSS8, PTH2R, RAB25, RAB38, RALB, RBM47, RET, RFX5, RGS16, RGS5, RIOX2, RNF43, RPS4Y1, RRP12, S100A11, S100A14, S100A7, SCAND1, SCG2, SCGB1A1,
SEL1L3, SELENOP, SFTPA2, SFTPB, SFTPC, SGK1, SHC1, SHTN1, SIK1, SLC27A2, SMYD3, SNAP25, SORD, SPATS2L, SPTSSA, SRPX, SRSF6, ST6GALNAC5, STUB1, SVIL, SYBU, TACC2, TENT5A, TGFBI, THBD,
TM4SF1, TMEM255A, TMEM45A, TMPRSS3, TNFRSF21, TPD52, TREM1, TUBB6, TUFM, TXN, UBQLN2, UCP2, USP6NL, USP9Y, UTP14A, VSNL1, WLS, WWOX, ZBTB16, ZFP36, ZNF589

Gene list: Riboflavin
